Organism: Homo sapiens
Source: Harmonizome dataset CMAP Signatures of Differentially Expressed Genes for Small Molecules
Set type: small molecule perturbation
Association: gene-small molecule associations by differential expression of gene following small molecule perturbation
Measurement: gene expression by microarray

Increased expression (99):
MUC6, KIF3C, TCAF1, FBXO40, ATF7, PHKG1, CHGA, CACNB4, SPRR2B, HOXD13, MOBP, UGT2B15, ATP6V1G2, H2AC17, UBR4, H3C10, PDE4DIP, CPT1A, PCDH11Y, ADAM3A, CACNB3, GSTA1, DDR1, EGR1, NDUFAF5,
NRP1, LEPR, IFT54, ZNF225, TNP2, PDE6B, KRT23, CREM, RHBG, ZNF154, CYRIA, PLD3, HNF1B, SIPA1L1, CALD1, GLP1R, ICOSLG, TRPM1, KMT2A, LIMK2, MEP1B, EGR3, PIWIL1, PPP1R3A, SMR3B,
FARP1, RFC1, CD59, ERICH1, CRKL, ADGRF5, FZD1, NAB1, DCAF15, ZER1, GLRA2, FOXO4, HOXC13, H2AC6, RASGRF1, MAU2, HLA-DRB1, NPR3, HOXA1, H2BC5, NPR1, POU2F2, PALS1, PHF20L1, COL9A3,
DGKE, MAB21L1, GH1, TRPS1, GNAT1, ZNF385D, RAB27B, SUPT20H, GAST, RHO, AFF2, TRIM25, NR4A2, CASR, TESK1, TRIM36, SSX3, PLD2, BHMT2, GLS2, PSG3, PAIP2B, ST8SIA4, CD58

Decreased expression (99):
AGPAT3, AMT, ANKRD55, ATF5, BAHCC1, BANK1, BATF3, BICRA, C5AR1, C8orf44, CABP2, CBLIF, CBS, CCNA1, CD82, CDK20, CDK3, CEP131, CFP, CHAC1, CLGN, COL15A1, CRELD1, CSGALNACT1, CTSG,
CWF19L1, DCAF13, DDN, DDX6, DDX60, DEFB1, DEPDC5, DHRS11, DYNC2H1, EMSY, FAM184A, FCGR1A, FOXN2, FOXRED2, FRS3, FZD4, GNG7, HSPA1L, IDI2-AS1, INHBE, JAM3, KLF3, LGR4, LIMD2, METTL1,
MINAR1, MOCOS, MOCS3, MTARC1, NR1D2, OCLN, OPA3, ORM1, P2RY11, PADI2, PCK2, PCYT2, PDGFD, PLA2G7, PRDM12, PRICKLE3, PRSS12, PSAT1, PUS1, PYGB, RBFOX1, RNF122, ROBO3, RTL10, SERINC5,
SH2D4A, SH3PXD2A, SLC12A8, SLC22A14, SLC2A8, SLC7A5, SLC9A8, SMUG1, SPATA2L, SULT1B1, SUOX, TBXAS1, TCTA, TEC, TFAP4, TMEM268, TMEM53, TRIB3, WDR62, WT1-AS, ZNF276, ZNF74, ZNF749, ZNF768

Set: LY-294002-2699
